Estrogen Receptor Coregulator Modulators GSE75664 1
Homo sapiens, Enrichr library RNAseq Automatic GEO Signatures Human

Study: GSE75664
Set type: genes differentially expressed between conditions of a GEO RNA-seq study

Up-regulated or higher (250):
BMI1, WASHC4, SGK3, TBC1D8B, FNIP2, SDCBP, SAMHD1, DMXL2, FTH1, RP11-673C5.1, SOD2, STAT2, SC5D, FAM241A, USP18, DNAJC25-GNG10, MPHOSPH10, ODC1, AZI2, ZNF268, SOAT1, TMEM86A, MMP13, WASHC2A, MYSM1,
CXCL8, VPS13C, H2BC21, ZNF91, REV3L, TAP1, CDC14A, MAP1B, MYCBP2, GULP1, BST2, MIA3, CCNG2, OAS3, GHR, RRAGC, PKIA, ZNF480, ZNF569, PARP14, CMYA5, STAT1, RRAGD, NMI, HERC6,
KIF13A, NIFK, RPAP2, ERAP1, RP11-1319K7.1, KDM4C, NAMPT, UBE2L6, ADAR, AKAP9, RSAD2, PDZK1P1, PCDH19, KLHL24, AKR1C3, STS, SHFL, OSTM1, APOL3, SLC7A11, KLHDC7B, CASP8, HMGN2P6, RANBP2, HYCC2,
ATOSA, C4orf33, C1S, DTX3L, TXNRD1, AL136097.1, SLITRK6, KMO, CYLD, CAMSAP2, DDX60L, RP11-603J24.9, TRIM69, ZNF75A, KIF3A, EPHA3, LDHAP7, ZNF721, S100A7, OAS1, FAM111A, TICAM2, ZC3H12C, CFAP54, HELZ,
CREG1, SLC12A2, FSIP2, HMOX1, IFI35, TRIM34, HSPE1P3, ZNF350, DYNC2H1, ZNF292, RHOQ, DNAJA1, ZC3HAV1, LIPA, TRIM25, LAP3, CPED1, PRKAA1, TNFSF10, FREM2, DDX60, CYBRD1, DNAJC1, FNIP1, RIF1,
TDRD7, IFI27, S100P, TCN1, PLSCR1, ITGA2, RP11-283C24.2, GLRX, DAPP1, KAT2B, CMPK2, ORC4, ZNFX1, GALNT7, SMN2, PITPNB, GOLGB1, SP110, IFITM3, ANOS1, IFI6, CUL4B, PNPT1, OASL, PHF11,
FIGN, C6orf62, CEP350, TP53INP1, NLRC5, PNRC1, IFITM1, XAF1, RAB30, NR3C1, CTD-2132N18.3, OAS2, PDK4, BEST1, IFIT2, CAP2, GPNMB, IFIT5, APOL2, IFIT1, SAMD9L, ZNF107, EIF2AK2, SP100, FRK,
APOL6, IFNGR1, NRIP1, DENND11, IFIT3, LCOR, TRANK1, ACE2, G3BP1, CD164, RICTOR, MOSPD1, BIRC3, CCSER2, EDEM3, ATP6V1C1, ASH1L, HERC5, SH3BGRL, SLFN5, TRIP11, TRIM14, ZNF486, IFI44L, ZHX1,
CLCA2, PARP9, GOLGA4, ZNF253, TAP2, HIF1A, RP11-195E2.2, ELF5, LAMTOR3, CTSL, IRF9, BLOC1S6, AKR1C1, WDR19, ATG2B, MAB21L3, ABCA5, KYNU, DDI2, NEK7, RIOK3, BLTP1, GBP3, BDP1, MX1,
SMG1, KMT2C, IPMK, OPTN, S100A7A, IFI44, OPHN1, PKIB, FTH1P15, FBXO32, TRIM21, SAMD9, B2M, AKR1C2, TMOD2, SLC1A1, NEDD4, RIGI, PARP12, C2CD4A, EHF, IFIH1, BCAS2, RGPD6, HPGD

Down-regulated or lower (250):
AARD, ABHD11, ADAM15, ADCY1, ADGRL1, AGTRAP, AKR7A2, AL049829.1, AMOTL2, ANXA2R, ANXA9, APEH, APH1A, ARC, ARHGEF19, ARL2-SNX15, ASF1B, ASMTL, ATP5MC2, B4GALT2, BCAS3, BCAS4, BCKDK, BCL3, BOLA2B,
C19orf48P, C1orf122, C1QTNF6, CACNG4, CALM3, CARD19, CCND1, CD151, CD81, CDC42EP1, CDKN1A, CDR2L, CELSR2, CERCAM, CH507-9B2.4, CHAC1, CITED4, CKB, CLDN4, CLN6, CLSTN2, CNN2, CNPPD1, COL12A1, COMMD5,
CRABP1, CRABP2, CTD-2192J16.24, CTNNBIP1, DBNDD1, DCTPP1, DDAH2, DDOST, DKK1, DNASE2, DPM2, DPP3, DYNC2I2, E2F1, E2F2, ECH1, EFNA3, EGR1, EGR3, ELF4, EMD, EMID1, ENTPD2, ENTREP3, ERCC2,
ESRRA, ETNK2, FADS2, FAM178B, FHL3, G6PC3, GCHFR, GFRA1, GFRA3, GGT6, GMPPA, GSN, HCFC1R1, HDAC11, HES6, IDH2, IGFBP4, IGSF1, IL4R, INAFM1, IRAK1, ISOC2, ISYNA1, JSRP1, KLHL25,
KLHL36, KRT80, LAGE3, LGALS1, LHPP, LINGO1, LMF1, LPAR2, LRG1, LRRC20, LRRC41, LSM4, MAD2L2, MAP4K2, MAPT, MED24, MIF4GD, MLF2, MMS19, MPND, MPP2, MRPL23, MYADM, NAGA, NAV2,
NBL1, NECTIN1, NENF, NFIC, NHSL3, NKAIN1, NLGN2, NME4, NT5DC2, NUDT16L1, OLFM2, PACSIN1, PAQR4, PCBP4, PDGFB, PEF1, PGLYRP2, PGS1, PIMREG, PLEKHG2, PLEKHG4, PLEKHO1, PLIN3, PLIN5, POLD4,
PPDPF, PPM1J, PRAG1, PREX1, PRICKLE4, PROM2, PRR36, PRR5-ARHGAP8, PSENEN, PSMB5, PSMB6, PTGES, PXMP2, PYCR1, QARS, RABGGTA, RAPGEFL1, RARG, RASA4B, RBM14, RCE1, REEP2, RGL2, RHBDD2, RHBDF1,
RHOC, RHOD, RIMS3, RNASEK-C17orf49, RNF181, RNF26, RNPEPL1, RP11-1212A22.1, RP11-474G23.1, RP11-544M22.13, RPAP1, RPL13, RPS10, RPS19, RTL8A, SCAMP4, SCUBE2, SELENON, SELENOW, SEMA3B, SEMA3F, SEPTIN5, SERINC2, SH3BGRL3, SHISA4,
SHKBP1, SLC29A2, SLC2A4RG, SLC37A4, SLC39A1, SLC39A4, SMN1, SPMAP2, ST6GALNAC6, STK16, STMN3, SULT1A3, SYT12, SYT7, TAGLN2, TBC1D16, TEAD3, TFF3, TIMP1, TK1, TMEM120A, TMEM121, TMEM141, TMEM147, TMEM160,
TMEM205, TMEM219, TMEM256, TMEM256-PLSCR3, TMEM9, TNFRSF12A, TPRA1, TROAP, TSEN34, TSPO, TSTD1, TTC7A, TUBA1B, TUBA4A, UQCRFS1P1, UQCRQ, VKORC1, WASH7P, WDR83OS, YBX2, ZBTB45P2, ZDHHC18, ZFP36L1, ZNF76, ZYX
